Gene set: GET1
Species: Homo sapiens
Database: Harmonizome dataset LINCS L1000 CMAP CRISPR Knockout Consensus Signatures
Description: guided entry of tail-anchored proteins factor 1 (NCBI Entrez Gene Database, 7485)
Link: https://ncbi.nlm.nih.gov/gene/7485
Set type: gene perturbation
Association: gene-gene associations by differential expression of gene A following perturbation of gene B
Measurement: gene expression by L1000 assay

Increased expression (250):
ADO, EGR2, NUDT9, XIC, IFI27, NEAT1, CA2, GSTP1, AGR2, ANO1, GPC3, KRT17, FN1, ANXA3, KRT14, CADM1, KLF7, SMARCA1, AK4, KLF6, JAK1, SORL1, MSX1, CD93, NFATC3,
LRRFIP1, ASAP1, RFTN1, PALLD, EIF5B, CDKN1A, PGAM1, MAN2A1, HSPA1A, LY6D, SERPINB5, MICAL2, HOPX, LAMC2, PSMF1, RBMS1, NRBF2, TCTA, ANOS1, AMDHD2, GNAI1, CDA, CSTB, TPP1, SPRR3,
TNFAIP3, KYNU, SAMD9, SULT1C2, DNAJA3, CEACAM6, VCL, NCOA3, GCH1, TMEM204, CRIP1, DDX21, WDR1, S100P, CHMP6, LAMP3, CTSZ, ISG15, GSN, HEY1, LMO2, PTPN13, POU4F1, CUX1, FNBP1,
ADAM8, PKD1P1, SOX4, ABCC5, SRC, AKR1B10, ATP6V1D, CTTN, ORMDL2, ITGA6, APOLD1, DAPK1, BCAS1, INHBA, HMOX1, GOLGA8A, LAMP1, F5, SULT1A1, SMAD7, ADIPOR2, PTHLH, ST6GALNAC2, TNFAIP2, CYB5R2,
IFI44L, PTK2, STK39, VWF, LAMB3, PIK3CD, MUC5B, SLIT2, CPT1A, FLNB, SDC4, CXCR4, FAM120A, MAFB, SIRT3, CLIC3, BGN, ZNF185, EIF4G1, IL1RN, SPRR2B, QPCT, KDM3A, DNM1L, SEC14L1,
ATP9A, ACOT7, SLC31A2, NPIPA1, ENPP2, PXDN, MET, ADAM10, IFI44, GM2A, MYRF, HSPA5, HMOX2, SOBP, KHNYN, PCSK5, FOXG1, CD99, CBFB, BCAR3, SFTPC, ALDH5A1, CX3CL1, PPFIA1, SERINC5,
DKK1, ATP6V1C1, TNIP1, TMCC1, LIMA1, ZFAND5, KRT5, SPRR1B, LGALS3BP, LAMA3, PRNP, SLC12A7, TIMP3, FBLN5, NDNF, KCTD7, GABARAPL1, SLPI, NAGK, MARF1, BST2, EZR, MAGEA4, FEZ1, NPC1,
FADD, TUG1, WASF2, HSP90AA1, FSTL3, JPT2, PGD, HECA, DHRS2, P4HA2, RGS5, VDAC2, CH25H, IL32, S100A2, LTBP2, ARL14, RASSF2, B4GALT4, HMBOX1, TRIB3, TENT5A, ESF1, FKBP1B, UBE2H,
CPD, ENPP1, OAS2, CYTH1, PRDX1, CHKA, TMBIM1, ADGRG2, BCAP31, KIF2C, HMGCS1, CD40, GNAS, SNX7, KRT13, CTSV, PPP4R1, SRSF1, SIDT2, ABHD4, EPB41L3, XPC, ACD, PSCA, RETREG1,
FBP1, SECISBP2L, SLC6A8, DPP8, FCN3, SIRPA, ITGBL1, PRKCH, DUSP7, SFTPB, IL6ST, DNAJB2, TP63, UBE2I, SFTPD, PTTG1IP, SFTPA2, S100A10, MX1, GAPDH, MYO1D, KRT16, TNPO3, CPVL, RNF10

Decreased expression (248):
HSPB1, TIMM22, RPS4Y1, TNNT1, TMEM158, JCHAIN, PRKAR2B, TPSAB1, RTN2, SCN3A, AZGP1, EREG, LXN, SRGN, BMP4, TNC, RUBCNL, TXLNA, PCP4, S100A8, CXCL14, S100A9, RNASE2, DES, NAV3,
HTRA1, ARHGAP29, KDM5D, MDK, MCTP1, VAV3, BASP1, P3H2, PRUNE2, CXCL12, ZBTB18, MYB, ARMCX1, IKZF1, GAS1, H1-2, SERPINF1, LGALS13, ALOX5, MAMLD1, ADORA2B, NID2, RAI2, GRB7, NNMT,
SAMSN1, NETO2, REG1B, DCXR, SSBP2, REG1A, CEMIP, DPP4, EPHB2, CXCL1, PRG2, SCGB1D2, LYN, BAMBI, SNCA, PYCARD, COQ8A, CDH6, PDGFRA, ITGA4, TMEM14B, PMP22, PIK3CA, APOC1, PDCD4,
FCGR2B, NTS, PEG10, TXNIP, TSPAN12, SVIL, CTSG, CNN3, BCL11A, DEGS1, ATXN10, F12, CCL20, AMPD1, KRT10, PLA2G2A, AGTR1, SCGB2A1, ADSL, EAF2, IL7, FCGBP, PITX3, C2CD2, TENT5C,
RNASE3, PDLIM3, DDX3Y, FJX1, LSM5, DPEP1, SCD5, GADD45A, PAK1IP1, CHRDL1, FGFR4, SPOCK1, HLA-DQA1, SCAND1, APOC2, RND3, COCH, RTN1, ATP8B4, LITAF, ENO3, RARRES1, ITGAE, MZB1, CNR1,
PLN, RAI14, EMP3, CD320, CRYM, SLC26A2, GHR, APOBEC3G, TIMP4, RNASE1, NVL, TOB1, ITGB3BP, SYNM, TM7SF2, PTK2B, PHYH, TFF3, TUBB2A, MYL1, GMNN, CLIC5, BTBD2, LRRC17, RELN,
BPHL, CLDN3, NOX1, FST, SNRNP40, EVI2A, BCHE, SPON2, ZFPM2, PID1, NREP, RAB13, PLD3, IPO13, NELL1, SLN, APOD, ZNF580, ZNF124, FADS1, ARL4C, PRDX3, REG3A, SLC5A6, KAT2B,
ABHD14A, LCP1, PPA2, FABP6, IFT27, GRIA2, CPSF4, ASS1, IDH2, LSM2, STXBP2, NPTX2, MPC2, ABCD3, CDKN1B, CFB, MAP3K5, LGR5, GNG7, FAM50B, DIPK1A, ADAMDEC1, TPM2, AZU1, CTSD,
MAOA, DPM3, OPHN1, DNASE1L3, RECK, TSPO, CELSR1, HMGB2, MT1E, MEF2C, ING3, H1-10, OPN3, PPP1R1A, QRSL1, HMGN4, NXN, CD69, KAZN, RNASE6, CKM, LINC00339, VTCN1, GOLPH3L, GBE1,
MB, DAXX, CHP1, HCLS1, LGALS1, ARHGAP15, OLFM4, DOK5, SORBS1, ANGPTL2, C1QBP, NR3C1, FAM3C, TNNC2, FBXO3, ACSL5, ALOX5AP, CFD, SPRY2, AOC1, BTF3P11, PRR7, ZNF721
